Organism: Homo sapiens
Source: Enrichr library LINCS L1000 Chem Pert
Set type: genes differentially expressed after treatment with a drug or compound
Resource: https://clue.io/

Up-regulated or higher (97):
CDK5R1, PSMB1, DR1, IFNA21, DPM2, PPP1R17, AXL, NR1I2, CD164, CASP6, PACSIN3, CENPF, CALD1, CFH, MVB12B, AP3D1, PRCP, APC, CYB561, DZIP1, LINC00597, GPR107, JPT2, CREB1, EEF1E1,
ACTL8, EDNRB, CYP3A43, CHRD, CKB, OXCT1, HSPA1A, RAB3GAP2, PSMA7, CHST2, C11orf71, GGCX, AASS, CCNH, GZMA, DHRS9, HTRA2, BPESC1, ESR1, CCNF, GRIN2A, VWA7, CTTN, PWP1, CST8,
VIPAS39, CCDC59, ARF6, COL1A1, CROCC, NPRL3, CCR1, FXYD5, EIF3M, SRSF11, URI1, CLEC16A, APOBEC3F, PRR15L, HNF4G, REG1CP, GRM7, FMO2, HSF1, DSG2, DHTKD1, CDK5, RHO, CPS1, GREM2,
CDC45, DNAAF2, DPY19L1, ITGB5, CREB3L2, MBOAT7, GPC1, CCL25, DIDO1, HFE, CETN1, CEP164, TLCD3A, CSTF2T, ADCYAP1, PPP2R5B, GTPBP1, ADO, CPS1-IT1, ADH7, RHOV, ZBTB3

Down-regulated or lower (113):
WSB2, ATP2C1, RPL18, RNPS1, KNL1, ATP6V0E1, ESRRA, NPEPL1, PPP1R14B, ATP13A1, RREB1, RPA1, RFPL2, CXCL2, LDHC, IDUA, CYP1A2, CMA1, RGS5, ITGA2, NR2F6, LAMB4, SIKE1, WNT7A, PPP2R5D,
ARPC5, IMPG1, MRPL15, NFATC4, MPP3, SYTL2, KRT31, TCF12, BTF3P11, AP2B1, ASB8, CDX4, AGPAT3, IL16, SLC26A1, CARTPT, DCAF11, RIMS2, OR10J1, REEP4, EID1, SLC22A1, ZSCAN2, GFRA4, CTNNA1,
CACNA1I, COPB2, NR2E3, QKI, GNG12, DICER1, TMA16, IDS, KLK13, ZXDC, CUL9, NQO2, CPA2, CMAS, ITGB3, IQGAP1, TCF21, SRC, FCMR, SERPINB13, NUBP2, CALU, RAB27A, PLXNA1, TMT1A,
EED, LAMA3, PKLR, ZWILCH, COL2A1, IL17RC, ZNF862, SSTR3, SLC3A2, ERC2, PRPF18, EPS8, ABR, ST3GAL6, PTPRC, COX7C, SLC38A6, SPINK2, NR3C1, AFF1, GRIA3, ZNF821, ZNF83, ZMYM2, HOOK1,
AGPAT4, OPRM1, SOX11, RNASEH2A, IGF1R, EDA2R, TBC1D1, EHBP1, FRS3, AGGF1, MTMR8, CFAP410, NPM1

Gene list: CPC014 HEPG2 6H-BRD-K68174511-10.0
